TUSC1
Homo sapiens, CM4AI KOLF21J CRISPRi Gene Perturbation Atlas, Harmonizome

Up-regulated genes (224):
ABCA4 ABCA9 ADGB ADH1A ALPG ANKK1 ANKRD34A ANKRD55 ANXA13 APOC2 ARHGDIB ARMC6 ASB12 ATP13A4 B4GALNT1 BCO1 BTC BTN1A1 BTN2A1 C1orf232 C1QTNF9B C8orf89 CAGE1 CASP4 CATSPERZ
CCDC121 CCDC187 CCL15 CELF6 CHAT CHST5 CILK1 CIMIP1 CIMIP3 CIRBP CLDN3 CLEC12A CLEC20A CMTM5 COX4I2 COX8C CPA3 CPD CPLX4 CRB1 CSMD3 CSRP3 CT45A5 CTAG2 CUZD1
CYP2C9 CYP4B1 CYP4F12 DBX2 DDC DDX53 DGCR6 DMP1 DNAH12 DNTT EDAR EFHB ENTPD8 EVI2A FADS6 FANCC FER1L6 FGF10 FIBIN FOXE3 FREY1 GABRA6 GALNT15 GBX2 GCFC2
GCLM GCM1 GDF9 GFRAL GGT5 GJD4 GLUD2 GNGT2 GOLGA6A GPR37L1 GUCY1A1 GZMM H3-5 H3-7 HEATR4 IHO1 IL40 IL6 ISLR ITGA11 JMY KCNE1 KCNJ12 KCNRG KCTD19
KLF1 KLHL1 KLRF1 LCP1 LHX6 LOC122455342 LRRC25 LRRC56 LRRD1 LRRN4 MBD3L3 MC5R MEIKIN MKRN1 MRPL22 MS4A13 MT1M MUC13 MYBPC1 MYH13 MYO1G MYOM3 MYOZ2 NECAB3 NFILZ
NLRC3 NOL9 NOTCH4 NPHS2 NPY2R NTHL1 NUDCD2 OR14A16 OR2A42 OR4E2 OR52E4 OR56B1 PDE7B PDLIM1 PDZD11 PEX1 PGCKA1 PHEX PIGP PLAAT2 PLEKHB2 PLET1 PNOC POTEI PPY
PRPH PRR29 PRSS33 PSMA8 PTGER1 PTGR2 PTGS2 PXT1 QRFP RAB32 REELD1 RFX1 RHEX RNASE1 ROPN1B RTKN2 RTN4RL1 SAPCD1 SCARB1 SCGN SCOC SERAC1 SERPINE1 SFXN3 SFXN4
SIX3 SKOR2 SLAMF6 SLC17A8 SLC22A13 SLC22A23 SLC25A31 SLC2A2 SLC36A3 SLC7A4 SORBS2 SOX17 SPEM1 SPINT3 SPP2 SPRED3 SPSB2 SPTB SRGN SSX5 ST6GALNAC1 STEAP4 STING1 SULT1B1 SUN5
TAS2R46 TBC1D21 TBC1D28 TEX36 TGM3 THBS1 TKTL1 TM4SF20 TMEM163 TMEM217 TMEM51 TNNI2 TPRX1 TRIM17 TXN2 UBE2K URAD USP26 WFDC6 XCL2 ZC3H11B ZEB1 ZMYND12 ZNF674
